# NEK6 knockdown 96h PC3

Organism: Homo sapiens
Source: Enrichr library L1000 Kinase and GPCR Perturbations
Set type: genes differentially expressed after knockdown, knockout, mutation or overexpression of the named gene
Resource: https://clue.io/

Up-regulated or higher (300):
ACE2, ADAM18, ADAMTS9, ADGRV1, ADRA1A, AGO3, AGPAT4, AKAP6, AKIRIN2-AS1, ALAS1, ALOXE3, ANKRD36, ANKRD36BP2, APBB2, APC, APOC2, ARHGAP22, ARNT, ARSD, ATF7, ATP10B, ATP12A, ATP6V1D, B2M, BAG5,
BCL3, BEGAIN, BMP10, BMP2, BPESC1, BRS3, BRSK2, BTRC, BZW2, C1orf21, C7, CACNA1B, CALD1, CANT1, CAPN11, CAPNS1, CASKIN2, CATR1, CBLB, CBLC, CBX2, CCDC102B, CCDC92, CCIN, CCL16,
CCN6, CCNA1, CCT8L2, CDK8, CDKN1B, CDX1, CDY1, CEBPG, CERNA1, CFAP43, CFAP74, CHRM5, CHRNB2, CNKSR1, CNTN5, COL4A3, COX7A2L, CRYBG2, CSH1, CSH2, CSTPP1, CYLC1, CYP2A6, DAPK2, DDR1-DT,
DEFB126, DIAPH2-AS1, DISC1, DKFZP434C153, DLG1, DLGAP2, DNAH6, DNAJA4, DNAJC28, DNASE2B, DOCK3, EAF2, EFR3B, ELF3, ELK1, ENTREP2, ERC2-IT1, ERCC1, ERCC4, EYA4, F2RL3, FAM13C, FAM174B, FAM182B, FAM53B,
FBXW11, FCGR1A, FEZF2, FGFBP1, FIG4, FLJ42627, FOXE1, FOXJ2, FOXO3, FOXP3, FRAT1, FRMD4B, FUT6, GARNL3, GCK, GDF9, GH2, GHRHR, GLRA3, GOLPH3L, GPATCH3, GPR162, GPR37, GPR85, GRB10,
GREB1L, GRIA3, GRM3, GSTCD, GTF2A1, HARS2, HCG4, HCP5, HES1, HLA-DPA1, HOXD1, HOXD9, HYAL3, IBA57, IDS, IGHA1, IGLV3-19, IKBKG, IL12B, IL17A, IL1RAPL2, IL22, IQCK, IRF1, KCNJ13,
KCNK5, KIAA0753, KIR2DL1, KIR2DS1, KIR2DS2, KIR3DL1, KLHDC2, KLHL24, KREMEN2, KRTAP1-3, KSR1, LENEP, LINC01587, LINC03124, LOC100093698, LOC100288594, LOC729164, LRRC23, LRRC37BP1, LSM7, LUZP4, MADCAM1, MAFG, MAGEA8, MAGEB4,
MAGI1, MAP1LC3B, MAPK3, MAST4, MC5R, MCF2L2, MECP2, MED31, MET, MGC12488, MLLT1, MNT, MOS, MYO15A, MYO1A, NME7, NPHP4, NPY6RP, NSUN5, NTSR1, NUP155, NUP205, OPRM1, OR12D2, PAQR5,
PARN, PARP11, PDE6A, PDGFA, PES1, PEX26, PEX5L, PGCKA1, PIK3IP1, PKDREJ, PMPCB, PNMA3, PREPL, PRR14L, PTPRA, PYY, RAB35, RAD50, RAD51B, RAMP2, RARB, RBM42, RBMS2, RCAN2, RDH8,
RGS12, RGS5, RHO, RNF44, RPAIN, RPL36A, RPRD2, RPS2, RTP4, SCAND2P, SEC14L3, SETD2, SLC10A2, SLC25A30, SLC25A42, SLC2A4, SLC30A4, SLC48A1, SLC4A10, SLC4A3, SLC5A4, SLC6A12, SMIM14, SMIM2, SOCS3,
SORBS2, SPATA1, SPICE1, SQSTM1, SRI, ST8SIA5, SYCE1L, SYNE2, TAAR3P, TAF7L, TAS2R14, TBX19, TCF4, TEX41, TFAP4, TFE3, TNFRSF9, TNKS, TRAPPC3, TRIM21, TRIM31, TRIM62, TRPM6, TSHB, TSKS,
TTC38, TTTY15, TUBGCP4, TXNIP, UBAP1, UBTD1, UCKL1, URGCP, USP7, VAMP8, WIPF2, WNT7A, YJU2, ZBED4, ZFHX4, ZFP2, ZNF155, ZNF157, ZNF225, ZNF324B, ZNF337, ZNF345, ZNF74, ZNF750, ZNF75D

Down-regulated or lower (300):
AACS, ABCC2, ABI2, ACAN, ACTR1B, ACTR2, ADCY10, AGBL2, AGO1, AGTR1, AKTIP, ALDH7A1, AP1G1, APOC4, ARF1, ARHGEF17, ARMH3, ARRB1, ART3, ATAD5, ATP5F1B, ATP5MC3, AURKA, B4GALT6, BIRC5,
BORCS8, BRCA1, BTN2A2, BUB1, BUD31, CABYR, CACNG5, CAD, CAMK4, CBX5, CCDC106, CCNA2, CCT2, CD53, CDC25B, CDC45, CDH20, CDH8, CDK13, CEACAM3, CENPF, CEP131, CEP170, CERS4, CHMP6,
CLCNKB, CLDN14, COL15A1, COL5A1, COL8A1, COX11, CSNK1G2, CTDSP1, CTSF, CYP4F8, DACT1, DDX19A, DDX24, DENR, DLX6, DMC1, DNMT1, DSCC1, DTYMK, DUS2, EFCAB14, EIF5, ELOA, EML4, EOGT,
EPB41L1, EPB41L2, EPM2A, ETFB, EVA1B, EXO1, EZH2, FAAP24, FAM149A, FAM168A, FAM168B, FAM20B, FANCI, FBXL12, FGF21, FLT4, FMNL1, FSHR, FUBP1, GAD1, GART, GINS2, GIPR, GLG1, GNAQ,
GNB5, GORASP2, GP2, GPATCH1, GPT, GRAP2, GRIN2D, GTSE1, GUCA1B, H1-4, H2AX, H3C1, H4C2, HCFC1, HCG9, HGFAC, HLA-DPB1, HNRNPDL, HNRNPM, HROB, HSPA8, HSPH1, ICAM2, ICOS, IGHG1,
IL12A, IL1RAPL1, INPP5D, IRAK4, ITGAE, ITGB5, ITSN1, JAK3, JMJD6, KCNAB3, KCNE2, KIAA0586, KIF15, KIF2C, KLF15, KMT2D, KPLCE, KPNA2, KRT83, KRTAP5-9, KXD1, LARP7, LINC01963, LOC100134713, LOC100287483,
LOC254896, LOC399904, LOC400084, LOC440792, LTC4S, LYRM2, MBTPS1, MCM3, MEGF8, MIR622, MKI67, MRPL20, MRPS11, MRPS16, MRTO4, MSH2, MSX2, MTERF4, MTFR1, MVK, MYH13, N4BP3, NAA80, NCAPH, NCBP1,
NECTIN1, NIPSNAP3B, NOL10, NPAS1, NPBWR2, NRF1, NUDT6, NUP88, OCEL1, OCLM, ODAD2, OPRD1, OPRL1, OR1D2, OR1G1, ORC3, PAH, PAPSS2, PAXBP1, PAXIP1, PCDHGA11, PCNP, PDCD5, PDE4D, PDZD7,
PHEX, PHLPP2, PIN1, PLA2G1B, PLAA, PNN, PNP, PNPLA3, POLE, POLR2C, POM121L9P, POU3F3, POU4F1, POU5F1B, PRPF38B, PSMC5, PTPN14, QTGAL, RAB11FIP3, RAPSN, RBM12, RECQL5, REM1, RFC5, RFX3,
RGR, RIPPLY3, RPL7A, RPS23, RPS24, RRP15, RS1, RUSC1, RWDD2B, SARS2, SART3, SBSPON, SCLY, SCN5A, SCN7A, SCT, SDHB, SEPTIN2, SERPINA6, SETD1A, SETD6, SFI1, SGPP1, SHH, SIRT3,
SKIL, SLC12A4, SLC1A6, SLC4A4, SMAD6, SMC1A, SMC2, SPAG5, SPAG7, SPR, STXBP6, SUMO2, SUPT7L, SYNGR3, TAF1, TAT, TECPR2, TG, TIMELESS, TIMP1, TMEM208, TMX2, TOE1, TONSL, TOP2A,
TRAIP, TRIB3, TRIM15, TRIM27, TRMT44, TSR3, TXNDC9, TYW1, UGDH, UNC5B, USP1, USP14, USP22, UTP14A, UTP25, VAX2, VTN, WDCP, ZCCHC14, ZFTA, ZMYM6, ZNF350, ZNF507, ZNF516, ZSCAN2
